Organism: Homo sapiens
Source: Harmonizome dataset LINCS L1000 CMAP CRISPR Knockout Consensus Signatures
Set type: gene perturbation
Association: gene-gene associations by differential expression of gene A following perturbation of gene B
Measurement: gene expression by L1000 assay

Increased expression (250):
RPS4Y1, DNAJA3, CPE, SLC39A8, OLFM1, HS2ST1, ARNT2, CXCL14, PLK1, LMO3, SELENOP, HBB, CD40, GNAS, LPCAT1, ID1, PAN2, SLCO3A1, NRGN, NMU, PCP4, TMT1A, NPY1R, KDM5D, CTSC,
SPTSSA, CHN2, NVL, INSIG1, GINS1, CACNA2D2, NELL2, ACAT2, POLE2, PDGFC, CPVL, FRZB, SSBP2, EIF1AY, GABRE, CDKN3, CRLF1, TGFB1, RPA3, PDE2A, DEGS1, TSPAN12, IRAK3, FASTKD3, MECOM,
SDC2, SFTPC, MYBL1, FAM13A, CDKN2C, LSM5, DCLK1, LAPTM4B, SFTPA2, FOXM1, DNAJC12, PRDX2, ENPP1, MAP7, HHEX, CTNNAL1, EEF1E1, CNR1, SAP30, CCNA2, HINT1, PLEKHF2, CXADR, ORC1, PON3,
WDR7, PRSS8, LSM3, CD320, CNIH4, RNF128, GSTM3, KLHL23, MAOA, TFPI, CRIP2, HNRNPH3, NHS, NPTX1, SFTPB, CDCA3, PER3, OIP5, RNASEH2A, LCP1, CADM1, NKX2-1, DCK, UGT2B17, CDC7,
MARCHF1, DEK, NPTX2, NEFH, CPS1, PCSK1, SORL1, CDCA4, SNRPG, KCNS3, SRP9, SLC37A4, TENT4A, SLBP, SYPL1, KIF20A, FANCG, ADGRF5, TACC3, CCNI, TRMT5, TGIF2, NLGN4X, ASF1A, FABP1,
LGR4, SAMSN1, TSPAN13, RNASE1, REEP1, CCNF, FGFR2, RAD23B, SPC25, HOXD1, CPB1, SRSF7, LYZ, SFTPD, GNG10, GEMIN2, FBXO5, GTSE1, LSM2, ADK, VBP1, RAPGEF5, PDE3B, CCNB2, YEATS4,
HMGN3, MTARC1, RTN1, ZCCHC10, PPA2, PTK2, CGA, CSAD, GTF2H2B, FKBP4, PAM16, NDUFB6, ARL6IP1, ASPM, HMGN5, CHN1, CLIC2, SNX10, ACKR3, PTGES3, CDC20, CXCL9, RAB33A, HMGB2, USP1,
STON1, TXNDC9, FBP1, PSMA2, TMBIM4, PCDH8, ANOS1, USP9Y, RMI1, NUP54, TRAPPC13, PLIN2, PTTG1, ISOC1, TDP2, PIMREG, GIMAP6, PSRC1, H2AZ1, WT1, GUSBP3, IARS2, FOXF1, CNBP, GRK5,
NDUFAB1, GNAO1, SRP72, PDE10A, KNOP1, GNB1, SLC24A3, ID2, IL17RB, LDOC1, HADHA, THAP12, CCL8, NEK3, ASTE1, PRR11, PTPN13, PPP3CA, FST, MED28, AKR7A3, ENO1, MRPL13, BIRC5, HMGN2,
BCAT2, MYCN, ADARB1, CST3, TLE2, NKX2-2, ZNF573, KHDRBS3, TMEM176B, TMEM106C, NDUFC1, GPR37, SLC34A2, PRIM1, BCHE, GANAB, MOCS2, HMGN4, RSBN1, ASF1B, RNF38, TARDBP, MBIP, HIRIP3, ATAD2

Decreased expression (249):
CXCL8, ATP6V1D, XIC, IFI27, LCN2, DKK1, TNFAIP3, MX1, PLK2, TCN1, AKAP12, S100A7, SPRED2, TUBB2A, CCN2, OXA1L, KLK10, BIK, RGS4, NT5E, PLAUR, ALDH1A1, PI3, RND3, GADD45A,
MUC5B, ISG15, LTF, SPRR3, DUSP5, ISG20, CDKN1A, C1S, SIK1, ZMAT3, CX3CR1, IFI6, MAFF, C3, HMOX1, CXCL1, RRAGD, RELB, TNFRSF10B, JMJD6, SPON2, ABLIM1, SFRP1, HERC6, IRF9,
OXTR, PROM1, LY6D, MT1X, UBE2L6, TRIM22, MVP, BAMBI, AKR1B10, IER5, SPRY2, TRIM29, RCAN1, ISLR, TCTA, GPR137B, CXCL5, APOD, IFIT1, CA12, MYOF, KLK11, RGCC, GPX2, UCHL1,
HSPH1, IKBKE, ATF3, SERPINB3, KRT23, GPRC5A, IFI44L, MYB, SRPX2, AREG, GCNT3, KRT14, KDELR3, OAS1, PPP1R15A, RHCG, GAS6, SPRR2B, INHBA, PITX3, MLPH, SAT1, HCLS1, SERPINB2, CYBA,
KLK6, MX2, MYBPC1, ALDH2, DRC9, BIN1, LAMC2, GRN, MME, STAT1, ALDH3B1, CRYAB, OAS2, P4HA2, TNFAIP2, PLSCR1, TGM2, STEAP1, EMP1, PIP, COL5A1, FAM171A1, KLF2, TPM2, EGR1,
LGALS3BP, ALDH1A3, CAPG, LAMA2, TSPO, MBD1, FHL2, S100A9, SERPINB4, OPTN, ALDH3A1, LAT2, XAF1, SFRP4, TPPP3, DEFB1, SMAD3, S100A12, TSPAN1, DNAJB2, NAV3, KRT5, NID2, VCAN, HSPA2,
PXDN, LGALS9, FOSB, IFIH1, QPCT, MUC5AC, PMAIP1, LAMB1, CTSB, RARRES1, CXCL2, EIF5A, PERP, CSRP2, IRF7, MSMB, FIS1, GPNMB, IFRD1, CHP1, SRPX, PRSS23, VGLL4, ZFP36, RTCA,
HIVEP2, CTSS, JUNB, SLC67A1, STC2, LIF, PDZK1IP1, CCL20, ZKSCAN1, DEFB4A, BBOF1, LEF1, FXR1, POU2AF1, CTSZ, PAMR1, NEBL, AK1, RAB11FIP1, MAP1LC3B, ADAM12, ABCG2, DUSP1, PLEKHA5, COL5A2,
ABCA1, GABARAPL1, CNTN1, RUNX1, GFPT2, SERPINE1, GSDME, FCGBP, SLC7A1, ALDH1A2, SP100, GSTP1, AHNAK2, THBS2, CREB3L1, SP110, ETHE1, PHLDA1, IFI35, SGK1, PDP1, PLTP, IFI16, WSB2, IL1B,
UPK1B, ALCAM, NR4A3, IFIT3, EGR3, MMP11, GABRP, SNX7, TST, ZC3H12A, SLC46A3, PNMA2, CDH2, HGD, ANKRD11, VWA8, NKX3-1, YPEL5, KLK13, FHOD3, ITGAM, STC1, NT5C2, TPST2

Gene set: NEO1
neogenin 1. This gene encodes a cell surface protein that is a member of the immunoglobulin superfamily. The encoded protein consists of four N-terminal immunoglobulin-like domains, six fibronectin type III domains, a transmembrane domain and a C-terminal internal domain that shares homology with the tumor suppressor candidate gene DCC. This protein may be involved in cell growth and differentiation and in cell-cell adhesion. Defects in this gene are associated with cell proliferation in certain cancers. Alternate splicing results in multiple transcript variants. [provided by RefSeq, Feb 2010] (NCBI Entrez Gene Database, 4756)
Link: https://ncbi.nlm.nih.gov/gene/4756
